CPC006 THP1 6H-sid 26681509-88.8
Homo sapiens, Enrichr library LINCS L1000 Chem Pert

Set type: genes differentially expressed after treatment with a drug or compound
Resource: https://clue.io/

Up-regulated or higher (101):
- ABCC3 (ATP binding cassette subfamily C member 3)
- ABR (ABR activator of RhoGEF and GTPase)
- ACOX1 (acyl-CoA oxidase 1)
- ACTB (actin beta)
- ADAM20 (ADAM metallopeptidase domain 20)
- ADCY2 (adenylate cyclase 2)
- ADGRE5 (adhesion G protein-coupled receptor E5)
- ADH5 (alcohol dehydrogenase 5 (class III), chi polypeptide)
- AGRN (agrin)
- AIRIM (AFG2 interacting ribosome maturation factor)
- AKR1C2 (aldo-keto reductase family 1 member C2)
- ALMS1 (ALMS1 centrosome and basal body associated protein)
- ANKRD26 (ankyrin repeat domain 26)
- AP3B1 (adaptor related protein complex 3 subunit beta 1)
- APOE (apolipoprotein E)
- APOOL (apolipoprotein O like)
- ARG1 (arginase 1)
- ARID4B (AT-rich interaction domain 4B)
- ASB6 (ankyrin repeat and SOCS box containing 6)
- ASRGL1 (asparaginase and isoaspartyl peptidase 1)
- ATP11B (ATPase phospholipid transporting 11B (putative))
- ATP2B1 (ATPase plasma membrane Ca2+ transporting 1)
- ATP6V0A2 (ATPase H+ transporting V0 subunit a2)
- ATXN2L (ataxin 2 like)
- AVIL (advillin)
- BTF3P11 (basic transcription factor 3 pseudogene 11)
- BUB1 (BUB1 mitotic checkpoint serine/threonine kinase)
- C2CD5 (C2 calcium dependent domain containing 5)
- C6orf47 (chromosome 6 open reading frame 47)
- CA14 (carbonic anhydrase 14)
- CBLL1 (Cbl proto-oncogene like 1)
- CCL25 (C-C motif chemokine ligand 25)
- CCND2 (cyclin D2)
- CCNI (cyclin I)
- CCR3 (C-C motif chemokine receptor 3)
- CD33 (CD33 molecule)
- CD58 (CD58 molecule)
- CDH3 (cadherin 3)
- CDHR1 (cadherin related family member 1)
- CDK13 (cyclin dependent kinase 13)
- CFHR4 (complement factor H related 4)
- CGREF1 (cell growth regulator with EF-hand domain 1)
- CNOT6 (CCR4-NOT transcription complex subunit 6)
- COCH (cochlin)
- CORT (cortistatin)
- COTL1 (coactosin like F-actin binding protein 1)
- CPSF7 (cleavage and polyadenylation specific factor 7)
- CRIPT (CXXC repeat containing interactor of PDZ3 domain)
- CRLF2 (cytokine receptor like factor 2)
- CROCC (ciliary rootlet coiled-coil, rootletin)
- CYP2W1 (cytochrome P450 family 2 subfamily W member 1)
- DCAF10 (DDB1 and CUL4 associated factor 10)
- DENND2D (DENN domain containing 2D)
- DENR (density regulated re-initiation and release factor)
- DKFZP434A062 (uncharacterized LOC26102)
- DNASE1L2 (deoxyribonuclease 1 like 2)
- DNASE2 (deoxyribonuclease 2, lysosomal)
- DNMT3L (DNA methyltransferase 3 like)
- DPT (dermatopontin)
- DSE (dermatan sulfate epimerase)
- DSG1 (desmoglein 1)
- DSG2 (desmoglein 2)
- DSN1 (DSN1 component of MIS12 kinetochore complex)
- DYRK2 (dual specificity tyrosine phosphorylation regulated kinase 2)
- EAF2 (ELL associated factor 2)
- EPOR (erythropoietin receptor)
- ERLIN1 (ER lipid raft associated 1)
- FAH (fumarylacetoacetate hydrolase)
- FBXO9 (F-box protein 9)
- FXR1 (FMR1 autosomal homolog 1)
- GART (phosphoribosylglycinamide formyltransferase, phosphoribosylglycinamide synthetase, phosphoribosylaminoimidazole synthetase)
- GRID2 (glutamate ionotropic receptor delta type subunit 2)
- GTPBP8 (GTP binding protein 8)
- GTSE1 (G2 and S-phase expressed 1)
- GYS1 (glycogen synthase 1)
- H1-10 (H1.10 linker histone)
- H4C1 (H4 clustered histone 1)
- HECA (HECA ribonucleoprotein granule regulator)
- HEMK1 (HemK methyltransferase 1, mitochondrial release factors N(5)-glutamine)
- HK1 (hexokinase 1)
- HNRNPH2 (heterogeneous nuclear ribonucleoprotein H2)
- HRH3 (histamine receptor H3)
- IGF1R (insulin like growth factor 1 receptor)
- ITGA8 (integrin subunit alpha 8)
- KIAA0753 (KIAA0753)
- MAIP1 (matrix AAA peptidase interacting protein 1)
- MNAT1 (MNAT1 component of CDK activating kinase)
- MPC2 (mitochondrial pyruvate carrier 2)
- NOSIP (nitric oxide synthase interacting protein)
- PKP3 (plakophilin 3)
- PRB1 (proline rich protein BstNI subfamily 1)
- PTK2B (protein tyrosine kinase 2 beta)
- SPACA9 (sperm acrosome associated 9)
- STX1A (syntaxin 1A)
- TMEM50A (transmembrane protein 50A)
- VAPB (VAMP associated protein B and C)
- WIPI1 (WD repeat domain, phosphoinositide interacting 1)
- ZNF813 (zinc finger protein 813)
- ZNF814 (zinc finger protein 814)
- ZNF816 (zinc finger protein 816)
- ZWINT (ZW10 interacting kinetochore protein)

Down-regulated or lower (58):
- FKBP4 (FKBP prolyl isomerase 4)
- CDC16 (cell division cycle 16)
- FAM149A (family with sequence similarity 149 member A)
- HINT1 (histidine triad nucleotide binding protein 1)
- CPE (carboxypeptidase E)
- PAFAH1B3 (platelet activating factor acetylhydrolase 1b catalytic subunit 3)
- ABHD2 (abhydrolase domain containing 2, acylglycerol lipase)
- BSPRY (B-box and SPRY domain containing)
- FAT1 (FAT atypical cadherin 1)
- PTPRK (protein tyrosine phosphatase receptor type K)
- ETF1 (eukaryotic translation termination factor 1)
- CLTB (clathrin light chain B)
- CLCNKB (chloride voltage-gated channel Kb)
- FOLH1 (folate hydrolase 1)
- ZBTB3 (zinc finger and BTB domain containing 3)
- CCHCR1 (coiled-coil alpha-helical rod protein 1)
- CAST (calpastatin)
- PTPN21 (protein tyrosine phosphatase non-receptor type 21)
- RGS10 (regulator of G protein signaling 10)
- FNBP1 (formin binding protein 1)
- ATXN7L1 (ataxin 7 like 1)
- GUCY1A2 (guanylate cyclase 1 soluble subunit alpha 2)
- ITGB5 (integrin subunit beta 5)
- CSRP2 (cysteine and glycine rich protein 2)
- IER3 (immediate early response 3)
- BTBD7 (BTB domain containing 7)
- CAPNS1 (calpain small subunit 1)
- EED (embryonic ectoderm development)
- OGDH (oxoglutarate dehydrogenase)
- ARL1 (ARF like GTPase 1)
- NUDT21 (nudix hydrolase 21)
- ATP8B2 (ATPase phospholipid transporting 8B2)
- DNAJC15 (DnaJ heat shock protein family (Hsp40) member C15)
- LPGAT1 (lysophosphatidylglycerol acyltransferase 1)
- LMX1B (LIM homeobox transcription factor 1 beta)
- CDK16 (cyclin dependent kinase 16)
- ARHGAP28 (Rho GTPase activating protein 28)
- TIMM9 (translocase of inner mitochondrial membrane 9)
- DPP6 (dipeptidyl peptidase like 6)
- DUS4L (dihydrouridine synthase 4 like)
- PSMG1 (proteasome assembly chaperone 1)
- CLU (clusterin)
- C2 (complement C2)
- EPHX2 (epoxide hydrolase 2)
- IFNA2 (interferon alpha 2)
- TMEM161A (transmembrane protein 161A)
- KIF14 (kinesin family member 14)
- RBMS1 (RNA binding motif single stranded interacting protein 1)
- PRPF18 (pre-mRNA processing factor 18)
- MBD2 (methyl-CpG binding domain protein 2)
- CPOX (coproporphyrinogen oxidase)
- COL4A6 (collagen type IV alpha 6 chain)
- HSPA13 (heat shock protein family A (Hsp70) member 13)
- GRIA3 (glutamate ionotropic receptor AMPA type subunit 3)
- DDR2 (discoidin domain receptor tyrosine kinase 2)
- SHLD2 (shieldin complex subunit 2)
- LHCGR (luteinizing hormone/choriogonadotropin receptor)
- DIP2C (DIP2 acetate--CoA ligase C (putative))
